AMPD1
Homo sapiens, Harmonizome dataset LINCS L1000 CMAP CRISPR Knockout Consensus Signatures

adenosine monophosphate deaminase 1. Adenosine monophosphate deaminase 1 catalyzes the deamination of AMP to IMP in skeletal muscle and plays an important role in the purine nucleotide cycle. Two other genes have been identified, AMPD2 and AMPD3, for the liver- and erythocyte-specific isoforms, respectively. Deficiency of the muscle-specific enzyme is apparently a common cause of exercise-induced myopathy and probably the most common cause of metabolic myopathy in the human. Alternatively spliced transcript variants encoding different isoforms have been identified in this gene.[provided by RefSeq, Feb 2010] (NCBI Entrez Gene Database, 270)

Link: https://ncbi.nlm.nih.gov/gene/270
Set type: gene perturbation
Association: gene-gene associations by differential expression of gene A following perturbation of gene B
Measurement: gene expression by L1000 assay

Increased expression (249):
SCGB2A1, GNAS, PEG10, TIMP3, HSPB1, NXN, ASS1, MAGEA3, THBS2, CYP4B1, AUTS2, ECM1, SCGB1D2, DYNLL1, SLPI, HSPA1A, CHAC1, AKR1C2, PERP, AEBP1, CCN2, CEL, TFPI2, PCOLCE, CNPY3,
EMX2, DKK1, ADGRG2, ERBB3, FOLR1, EGFL6, KRT19, CSRP2, FN1, COL6A3, MN1, CCNA2, SGCE, PSMF1, RGS16, LAMB1, MSLN, KRT7, ENPP1, CDH11, GPX7, MMP2, CRABP2, MET, AKR1C1,
CEMIP, FGG, MLPH, ADGRF5, DHRS2, LRRC15, SCGB2A2, INHBA, IRS1, CA12, ZBED2, ESR1, MYOF, DCN, RFTN1, ELN, SH3TC1, INPP4B, ID3, GPRC5A, H2BC5, CST1, CHST15, PLCB1, UBA1,
PLEKHM1, ID1, FABP4, NVL, CD55, RND3, PLK2, EHD3, NOTCH1, LYPD1, S100A8, ANO1, CP, TMEM243, FTH1, PFDN2, EPHA2, SERPINA5, HOXD1, HMOX1, GUSBP3, GALNT14, TBC1D8, AKAP8L, ADAMTS1,
SIX1, SCNN1A, TACC2, PTK2B, MFAP2, NUPR1, SPRED2, EDNRA, MUC16, MXRA5, PLLP, PUDP, CTSD, GULP1, CRISP3, ATF3, PDGFC, ISLR, BAX, SHB, TDO2, PON3, AMIGO2, DNAJA1, SUPV3L1,
ZFPM2, TRIB1, COL11A1, SQSTM1, NAV3, MECOM, JADE3, GNG11, PLIN2, RBCK1, SLC2A6, SNAI2, NR4A2, SERPINB8, MNAT1, NUAK1, PLAAT3, VTCN1, BGN, DUSP4, ASNS, DOCK9, SYT17, COL16A1, CLIC5,
TMPRSS4, LRRC17, CTNND1, LTBP2, CD9, LIMS1, RIPK4, SERPINH1, PAPSS2, TPPP3, AK1, FZD2, EXT1, CEACAM6, RRBP1, TIPARP, EDN1, PODXL, PPP1R15A, NT5E, SLC25A6, SLC38A1, KDM6A, CFB, PLXNB2,
CTSZ, GNL2, KMT5B, CPB1, WDR26, SPRY1, MAGEA12, PIEZO2, TNS3, CXCL10, PIP, ACOT13, AQP3, PTGIS, FAM114A1, SPRY4, AGO3, SERPINF1, MOSPD1, WIPI1, MEST, IFT57, ADGRG6, ABCG1, PTPN3,
MDK, NIT1, UCP2, TBC1D9, LBH, FXYD5, CRP, SEMA5A, ITSN2, TP53I3, CHD4, FLRT3, CRTAC1, SMYD3, TXNRD1, STK39, ATP9A, PPP1R14B, TM4SF1, IPO13, CDKN1A, DDX3X, TNFRSF21, LEF1, KRT14,
KCNS3, ITPRID2, NPC1, TCF7L1, FRMD4B, HMGN3, FCN3, RGCC, LRP5, MID1, SLC20A1, TNFRSF10B, IGFBP6, CFTR, AGAP1, HOMER2, CYB5R2, WFDC2, FZD10, YIPF3, TPM1, RNF115, PLXND1, PMM2

Decreased expression (250):
RNF167, CA2, LYN, SLC4A4, SRC, MMP12, CLCA1, SLC16A1, CCNB1, PDZK1IP1, TNC, PLOD2, REG3A, FABP7, SFRP1, ADO, LGALS1, LGALS13, MT1E, LSM5, AMD1, AKAP7, CHI3L2, PI3, AK4,
REG1A, FGFR3, PRDX2, SNCA, SLC22A4, DHRS11, COQ8A, TMEM38B, MYBL1, SUCLG2, DUT, CSGALNACT1, SULT1B1, PLN, IFITM1, STOM, TARP, SELL, NTS, CTSC, PRKCB, MMP3, PLA2G2A, TFF3, CST3,
DIRAS3, CXCL5, MDFIC, FGL2, IMPA2, OLFM4, PADI2, CDH2, ZG16, S100A10, GUCY2C, DEFB4A, E2F2, MT1F, PLP1, S100A7, PRKAR2B, TUBB2A, ITGB3, NDN, HOPX, LY6D, NUSAP1, TBX3, SATB2,
CCL8, RAD23B, PBK, MTMR11, CPVL, SORBS1, ECHDC2, DES, SERPINB9, PLK1, PGAM1, SUB1, PCCB, SPINK4, DIO2, MS4A1, SERPINB4, MBOAT7, SMC2, RPA3, MARCHF3, HSD11B1, SPINK2, ACE2, HLA-DQA1,
RARRES1, TSPYL5, CDCA4, CDKN2C, PPIF, ZBTB18, FYB1, CCKBR, MT1H, SLC46A3, AOC1, ERI2, RNASE1, ALDH6A1, PTCH1, AMDHD2, H1-10, CSRP3, MUC2, AMMECR1, LGALS3, BATF3, TCEAL9, PCSK5, PRC1,
IRF8, SLC25A11, CNTN1, GLIPR1, CCL13, HBB, HMGCS2, LEFTY1, NDC1, NMB, HEPH, CLEC4A, CCR1, CMPK1, NRN1, RAB38, GGH, CCK, DEFA6, KHK, RACGAP1, ARL6IP1, CXCL2, TAGLN2, PLSCR4,
DNAJC6, IL17RB, SNX10, NR2F2, TXNL4B, EPHB2, GATM, SRGN, OSTM1, TMT1A, ADAMDEC1, IRS2, NCAM1, HADHA, SLC26A3, FGF13, SPCS1, PRIM1, PTPRZ1, HOXA5, CD209, POLE3, PEG3, AMACR, DCK,
EFHD2, CXCL1, CXCL12, TFDP1, TMX1, SEMA6A, NES, SI, PRF1, S100B, CYP11A1, PPBP, MRPL33, TAL1, HIGD1A, MT1HL1, MPHOSPH9, CHCHD7, NUP37, ZNF226, PHLPP1, EXOSC8, CNIH3, GNAQ, CPA3,
B2M, COMMD4, GZMA, CHRDL1, ALAD, SPARCL1, RFNG, NR3C2, NETO2, TARBP1, IGFLR1, SORD, H2AC25, NRGN, PF4, CBX7, CLC, PAK1, EDNRB, CXCL6, MT1M, DEFA5, PID1, CXCL8, MICU2,
ANP32E, LRRN3, FAM162A, POLE2, CD27, EPAS1, KRT6A, RLIG1, TPD52, CH25H, RFC3, HNMT, BIRC5, HERC5, COL21A1, TACC1, ASH2L, TST, GTPBP8, SDHAF3, SLAMF7, KCNMB1, MXI1, TFF1, DSG1
